Gene set: Trovafloxacin-600 mg/kg in CMC-Rat-Liver-5d
Species: Rattus norvegicus
Database: Enrichr library DrugMatrix
Set type: genes differentially expressed in rat or human cells and tissues after a compound
Resource: https://ntp.niehs.nih.gov/drugmatrix/

Up-regulated or higher (261):
A2m, Abca8a, Abcb11, Acox2, Acsl4, Adh1c, Adh4, Afg3l2, Ahcy, Ak3, Akr1c14, Akr1d1, Alb, Alcam, Aldh6a1, Ammecr1l, Ankrd46, Anpep, Aox1, Apcs, Apoa1, Apoa5, Arg1, Asgr2, Atp5mc2,
Atp5mc3, Atp6ap2, Azgp1, Babam2, Bet1, Bpnt1, Bri3, Btf3, Bzw1, C13h1orf115, C1qbp, C3, C4bpa, C4bpb, Ca3, Ccdc47, Cd302, Cdh1, Cdk11bl1, Cdo1, Cdv3l1, Cfi, Churc1, Ciapin1, Cisd1,
Cks1b, Clk4, Cltc, Clu, Cnn3, Cnot8, Commd5, Copa, Copb2, Cops4, Copz1, Cp, Cpn1, Cpne8, Cpt1a, Csde1, Cxcl1, Cyb5a, Cyp1a2, Cyp2e1, Cyp3a23-3a1, Cyp51, Cyp7a1, Ddx6, Degs1,
Dhrs1, Dlc1, Dnaja2, Dnajb9, Uox, Dpp4, Dsp, Dync1i2, Ece1, Eef1b2, Eif2s1, Eif3g, Emc3, Enpp2, Ephx1, Ergic1, Erlin1, F10, F5, Fam98a, Fbh1, Fbxw5, Fcf1, Fetub, Fgb,
Fmo1, Fmo3, Fmo5, Fndc3b, Gbe1, Gdf15, Glul, Glyatl2, Gne, Grhpr, Gsta2, Gstt3, Gys2, Haao, Hdip1, Herpud1, Hmga2, Hmgn1, Hnrnpk, Hp, Hprt1, Hsd17b2, Hspa8, Il33, Ip6k1,
Itih3, Itih4, Ivns1abp, Jade1, Jam2, Kdelr1, Klf9, Pnp, Klkb1, Lgals8, Lman1, LOC679725, Lrpprc, Mat1a, Mat2b, Mfsd2a, Minpp1, Mphosph8, Mrfap1, Mrps35, Msmo1, Msrb1, Mtarc1, Mtarc2, Mtch2,
Myadm, Myo1b, Ndufa5, Nedd4, Nfib, Nipsnap1, Nipsnap3a, Nr0b2, Nr1d2, Nr1i2, Nrbp2, Nsdhl, Nsun2, Numb, Olig1, Pacc1, Pah, Pbld1, Pcbp1, Pecr, Pfkfb1, Pigr, Plpbp, Plpp3, Pnpla2,
Polr2i, Pon1, Ppif, Prelid1, Prkar2a, Prkd3, Proc, Prodh2, Psme4, Ptgr1, Pts, Rad23b, Rbis, Rbp1, Rcl1, Rdh16, Reln, Retreg1, Retsat, RGD1561181, Rhoa, Rmnd5a, Rnase4, Rnf10, Rpl10,
Rpl39, Rps20, Rps3a, Rps6, Rrbp1, Sc5d, Sds, Sec23b, Sec31a, Selenof, Selenop, Sephs2, Serpina10, Serpina3n, Serpind1, Serping1, Sf3b2, Slc10a1, Slc25a10, Slc2a2, Slc37a4, Slc38a3, Slc38a4, Slc40a1, Slco1a1,
Slco2b1, Smpd1, Snw1, Snx5, Sorbs1, Sparc, Spcs3, Sptbn1, Stap2, Stard7, Stat2, Stat3, Stmp1, Syf2, Sypl1, Tacr1, Tcp1, Thada, Tm4sf4, Tmem14c, Tmem176a, Tnfsf12, Tollip, Trappc13, Tspan12,
Ubr7, Ufsp2, Ugp2, UGT1A6, Ung, Urah, Uso1, Vdac2, Vdac3, Vegfa, Zeb1

Down-regulated or lower (339):
Rarres2 Cyp3a9 Bmal1 Sult1e1 Tat Pnrc1 Ddc Gk Ppdpf Nptxr Acadvl Pklr Hspb8 Ca5a Tuba1b Raly Ethe1 Tbca Hsd17b10 Orm1 Hspe1 Oaf Lactb2 Tyrobp Osgin1
Rpl6 Gnmt Mrps5 Comt Enpep Tmem97 Cyp4f6 Rcbtb2 Ndufv2 Fbp1 Sar1b Gstm1 Rps19 Insig2 Pdk4 Hck Ehhadh C1qa Gck Acsl1 Mpst Fth1 Sdf2l1 Fabp7 Rnf8
Dpyd Apoc1 Tram1 C10h5orf15 Tmem135 Popdc2 Pgap6 Kcna2 Slc22a7 Prph Prdx2 Psmb2 Ugt2b15 Pabir1 Hhex Ghdc Slc25a30 Lcat Atp5mf Alas2 Abi1 Tmem205 Cops6 Grpel1 Ldhal1
Prodh1 Ei24 Inmt Rnaset2 Cox7b Prdx1 Macroh2a1 Canx Abcc2 Maob Khk Cavin3 Inhbe Psmb4 Slc66a2 Tprg1l Ftcd Cbs Tpt1 Tmed7 Dnajc3 Znrf1 Parp16 Slc46a1 Pmvk
Fam162a Cyp2c6 Tmed2 Sdhb Litaf Gls2 Ldha Hao2 Rps15 Smad5 Mxd4 G6pc1 Tubb4b Adhfe1 P4hb Acadm Lamtor2 Trappc6a Calm3 Dab2ip Chpt1 Gckr Rab38 Cyp2f4 Stac3
Bcap31 Chkb Nudt4 Arhgef19 Cdc50a Acaa1b Ankrd13c Dynll1 Eci3 Dcxr Pgrmc1 Cox5a Psme1 Tagln2 Nedd8 Rpl32 Glod5 Plbd2 Acox1 Isca2 Kynu Adipor2 Avpr1a Pccb Srd5a1
Lypla1 Oas1k LOC120101643 R3hdm2 Cd74 Ebpl LOC302085 Snx3 Baat Mdh2 Pxmp2 Tent2 Sult1a1 Vps51 Gamt Ndufs7 Adtrp Slc19a2 Dnase1l3 Ugdh Pgam1 Papss2 Psma5 RT1-Da Cth
Egfr C1qb Gjb1 Mbl1 Tpst2 Pck1 Tfrc Cpt2 Acadl Creld2 Serpina3m Phlda3 Sert1 Serpina3c Hsd17b6 Spp2 Acads Rps17 Mgmt Ndufs2 Map2k5 Cdh17 Rdh7 Sod2 Ndufb8
Depp1 Clpx RGD1565157 Hadhb Helz2 Sub1 Slc22a1 Cyp2c22 Slpi Apoe Lage3 Atf3 Pttg1ip Wfdc2 Manf Pdia4 C1qc Acly Nr1h4 Eef2 G0s2 Jchain Ctsd Tmem50a Ndufb5
Mrpl30 Vtn Apoa2 Txndc15 Rack1 Gclc Ppp1r3c Me1 Rps10 Zfp36l1 Lipc Mst1 Wbp2 Nme2 Uqcrh Ubqln1 Xpc Ttn HSD3B Agpat2 Ranbp1 Cept1 Carhsp1 Fads1 Nr1h3
Crot Csrp1 Tsc22d1 Ibsp Cd14 Pdia3 Cyp3a18 Tgoln2 Mif Selenow Rps11 Btg2 Zfp354a Ccl6 Nlgn2 Rnls Psma6 Smim14 Notch2 Dnaaf9 Pgk1 Ninj1 Hspa5 Aldh3a2 Cyp2c11
Nrep Bckdhb Stmn1 Rpsa Vkorc1 Exosc4 Fasn Aadat Fcna Bsg Shmt2 LOC100910973 Arf5 Rps8 Psmb7 Upb1 Sult2a1 Acsl3 Suclg1 Ctsh Slc16a1 Cpb2 SULT1C1 Acta2 Adora3
Crem Dmgdh Ppa1 Mpc1 RGD1309362 Pgrmc2 Tob2 Pemt Atp5po Sigmar1 Timm23 Tsku HIST1H4B Fabp1 Cdc42 Atp5f1a Mal2 Uqcrc2 Jup Tmem150a Asgr1 Sod1 Kctd6 Erp29 Rab5if
Acaa2 Atp5mc1 Clec4f Tmbim6 LOC366772 Atp5f1d Psmb3 Chka Arap1 Mgst1 Ces1c Cpq Use1 Stard10
